Gene list: GSE193351 4 V 9 RUXOLITINIB HUMAN
Species: Homo sapiens
Database: Enrichr library RummaGEO DrugPerturbations 2025
Study: GSE193351
Set type: genes differentially expressed after treatment with a drug or compound
Resource: https://rummageo.com/

Up-regulated or higher (62):
KRT17, KRT6C, C7orf57, CALR, TRIM49, LCE3D, LRRC59, DDX56, DNAJC5, SLC5A8, KRT6A, DSC3, ANP32B, SET, JUND, OR1N1, LEMD1, PTMA, COMP, GJB6, AKR1B10, KRT16, WNT5A, SLC16A9, DPF1,
IFNE, SNRPD2, DLX1, CNGB1, FSCN1, SHISAL2A, SERPINB13, CCL24, GOLGA6L6, IL12RB2, CSRP2, TTLL13, FEZF2, TTBK1, HMGB3, DNASE1L3, SDK2, RPL9, KRT9, SERPINB3, TRIM64B, YBX1, H2AC19, KRT86, KRT6B,
CPA6, ADH7, PACSIN1, GBP6, NEFL, F5, PITX1, GJB2, FABP5, STRIP2, NELL2, POTEF

Down-regulated or lower (117):
F8A3, PIK3C2G, IL11RA, IL34, CCDC3, ACADL, CDX4, CDH4, TMEM254, SERPINB2, PTPRQ, WIF1, LIPK, UGT3A2, SCEL, C5, PHYHIP, C3orf52, CYP4X1, SSBP2, GDPD2, ASS1, LEPROT, GSTA3, SGSM1,
PAMR1, IL17RE, ELL3, FREM1, CYP4B1, ZBTB16, GOLGA8H, CYP4Z1, SP8, SPDYE17, DCC, PTPN21, HSFX1, GALNT17, KRT40, ADAM33, FBXW7, RNF180, KLRF2, MYO3A, PTPN13, FABP7, CCL16, ADCY2, GSTT2B,
CLEC2A, HNF1A, EXOC6B, FRY, GALNT18, SLC43A1, SUSD2, ITGA7, PAX3, TOP6BL, UNC13C, ADRA1A, AGR3, CHP2, HSD17B13, CCL27, MPP2, CDON, SELENOW, MTMR11, LIMS2, SMPDL3A, PDZD2, HIF3A, FOS,
CYP39A1, MAPT, GATM, SCIN, AK4, ZC2HC1A, TNFRSF19, ALDH3A2, KRT39, MAOA, CTAGE8, GTF2H2, F8A2, WNT2, POSTN, CACNA1H, CA9, ADH1B, EGLN3, ATP1A2, FSIP2, GATA3, ABCA10, SOX5, DKK2,
ADGRG6, OR2A42, BTC, GRIP2, CMYA5, POU2F3, COL21A1, AQP7, PCDHGB5, KRT12, ANKFN1, WNT16, NEO1, PKD1L2, PLLP, SLC16A10, GSTM2
